# MGS407 Human rhabdomyosarcoma cells ectopic expression DUX4 v control GSE45854

Organism: Homo sapiens
Source: Enrichr library SysMyo Muscle Gene Sets
Set type: genes differentially expressed in disease samples or models against controls
Resource: http://sys-myo.rhcloud.com/

Up-regulated or higher (128):
AC005083.1 ACAT2 AKR1C3 ALPG ALYREF ARL4C B4GALT5 BMF CA2 CARHSP1 CBR3 CCN3 CCNA1 CDK1 DHCR7 DUSP6 DUT E2F8 EDN3 EDNRA EFHD1 EPHA7 FAM217B FAM43A FAM90A1
FBXO5 FZD4 FZD7 G0S2 HMGCR HMGCS1 HSPA1A HTR2B ID1 IL17RD IMPA2 INSM1 KLF18 KLHL41 LIMCH1 LINC00682 LINC01619 LIPA MAN1C1 MAP2 MARVELD1 MCM5 MRLN MSMO1 MXRA5
MYOD1 NCOA7 NELL1 NPC2 NXF1 OAS1 OLFML2B OSR2 PCDH7 PCDHB2 PCNA PCSK1 PCYOX1 PDE4B PDK3 PGF PLSCR1 PNP PNRC1 PPEF1 PPP1R3D PRAC1 PRAMEF12 PRXL2A PSMB9
RBX1 RDH10 REEP1 RFPL1 RFPL2 RFPL3 RGS16 RGS2 RHOBTB1 RP11-277P12.20 RP11-417E7.2 RP11-545E17.3 RP11-574H6.1 RSAD2 S100A4 SAMHD1 SC5D SEPTIN6 SERINC5 SIX1 SLC40A1 SLC71A1 SOX11 SOX8 SPRY1
SQLE SRSF8 SSU72L6 STN1 SYNM SYTL3 TAL2 TENM3 TFB1M THBD THBS2 TMEM108 TMEM119 TMEM185A TMEM97 TOP2A TRIL TRIM48 TRIM51 UAP1L1 UBE2L6 WNT5A WSCD1 ZC3H11D ZNF217
ZNF280A ZNF296 ZSCAN4

Study: GSE45854
